IL21
Homo sapiens, Harmonizome dataset LINCS L1000 CMAP CRISPR Knockout Consensus Signatures

interleukin 21. This gene encodes a member of the common-gamma chain family of cytokines with immunoregulatory activity. The encoded protein plays a role in both the innate and adaptive immune responses by inducing the differentiation, proliferation and activity of multiple target cells including macrophages, natural killer cells, B cells and cytotoxic T cells. Dysregulation of this gene plays a role in multiple immune-mediated diseases including lupus, psoriasis and chronic inflammatory diseases. Alternatively spliced transcript variants encoding multiple isoforms have been observed for this gene. [provided by RefSeq, Dec 2011] (NCBI Entrez Gene Database, 59067)

Link: https://ncbi.nlm.nih.gov/gene/59067
Set type: gene perturbation
Association: gene-gene associations by differential expression of gene A following perturbation of gene B
Measurement: gene expression by L1000 assay

Increased expression (248):
WDR7, XIC, CSRP3, COG7, S100P, TGM2, GAPDH, MMP12, SMC1A, CREB3L2, NFATC3, KYNU, MAGEA3, PALLD, AKR1B10, MGP, COPS7A, RRM2, HLA-DRB1, TCN1, ACTG2, ENTPD1, TFF1, ANO1, WASHC4,
FLNA, LY6D, CSTB, HLA-DPA1, ATP6V1D, SVIL, MSMB, COG5, ALDH1A2, ALDH1A1, ATXN1, AGR2, COL15A1, CALD1, MAGEA12, CD93, CNN1, ANXA6, IKBKE, ST13, A2M, GZMA, SPRR3, PRKACB, PHB2,
CST7, LYZ, SERPINB3, JAG1, RNF167, LCN2, GALNT1, PRKCB, LPAR6, MRTFB, RARRES1, SPARCL1, GALNT12, GZMK, PLN, ANKRD17, NELL1, UQCRC2, ITK, SLC23A2, PLSCR3, HLA-DRA, ZNF638, TMEM135, NR2F1,
KRT13, CXCL1, PDE8A, DES, SERPINB4, IDH1, TIA1, SMARCA1, TACSTD2, HOXC6, IL2RB, SLC24A3, GIMAP4, NPC1, CSTA, PFKL, GREB1, TARP, ALDH1A3, MMP14, FGL2, ACTN1, ENO2, LAIR2, IL1RN,
PLVAP, CPE, F13A1, CHGB, IL27RA, COXFA4L2, GASK1B, DIP2C, KLK13, LYPD3, EHBP1, MAL, MMP9, NEAT1, PRF1, LDB2, SLC16A1, CHD9, KLRB1, PLCB1, RAD23B, NELL2, SNCAIP, TMEM100, DPYD,
KRT17, SRC, CD40, FXYD6, SOBP, NUSAP1, ACOT7, RDH11, DICER1, FGFBP1, GPATCH8, PPP1R12A, CD74, IRS2, DMXL2, MUC5B, CXCL13, VWF, PITX1, IRF6, KLHDC10, SIRPG, SERPINF1, KRT15, LYST,
SRSF1, CPOX, ZFYVE16, C1orf115, NR2F2, PBX1, GARS1, DET1, KDM6A, GABBR1, UBL3, ANP32E, AARS1, PI3, CDC20, MAPK1, COL4A5, PPP3CA, DROSHA, PCGF2, KMO, C7, SERPINB5, ALDH9A1, CLEC10A,
MTUS1, SELE, KRT1, CAMK2N1, SRGN, SEPTIN9, CD1C, COPA, WSB2, CARMIL1, RRS1, ESRP2, MICALL1, PAPSS1, PDE2A, PRUNE1, BCLAF1, ZNF185, HS2ST1, NARS1, LANCL1, CAV2, ITM2A, ITGA6, GCNT3,
CYP1A1, TNFAIP2, KCNMB1, ADARB1, DLST, TAF15, MPO, IGFBP5, S100A7, RHCG, CD27, SPRR1A, CYP26B1, C1QA, RHOA, ATAD2B, PKP1, GTF2H5, GALC, TMPRSS11D, PUM2, SLC6A8, MFAP4, DLK1, SPRR1B,
MDH1, MAFB, SEC23A, ADPRM, RAMP1, DENND4C, SFRP1, TTC19, RNF144A, CHMP4A, APOBEC3B, CRNN, ETHE1, PGD, FBLN1, EDNRA, RPS26, COL6A3, DEFB4A, AKAP11, EIF4G1, ALDH3A1, CLEC2B

Decreased expression (250):
SSBP2, RPS4Y1, EIF1AY, CXCL14, PLAAT3, TIMM22, KDM5D, SCGB2A1, PUF60, PITX3, CLIC5, SCGB1D2, DDX3Y, ASS1, SYBU, AUTS2, HTRA1, UCHL1, IFI6, DNAJA3, PFKFB3, FOLR1, SLC4A4, SPRED2, PBX3,
DHCR24, TUBB2B, ZBTB18, OXTR, LY6E, AZGP1, IRF7, CTSD, TFPI2, SLC38A1, PNMA2, MGLL, DPP4, IFIT1, CA12, SEL1L3, RSAD2, MX1, AREG, NNMT, STXBP2, SCGB2A2, TRIP6, PTGS2, NKX2-1,
TNFAIP6, MET, GPX3, ADIRF, CRYAB, TXLNA, ARHGAP29, KCNJ15, CEMIP, BTF3P11, LYN, TUFT1, NRIP3, BEX4, PAK1, PGGHG, GADD45A, RET, LCP1, NT5E, TNNT1, RUBCNL, NPY1R, SLC3A1, HSF1,
ENPP4, CHI3L1, AOC1, G0S2, SMYD3, THBS2, HSPA1A, JPT2, YWHAE, SLC34A2, LAMP5, SEMA5A, FLRT3, PRKAR2B, BTG3, BST2, LOC283683, FTH1, DKK3, NINJ2, PHLDA2, CHAC1, KAZN, IRX5, IFIT3,
PTP4A2, SDC1, KLK5, MB, DEPTOR, NSG1, GMPR, SLC16A4, GPC4, MAB21L1, KCNJ16, KRT8, LOX, THY1, CFB, FADS3, ADAMTS1, SPINK2, ASRGL1, EEF1A2, COQ8A, LIMCH1, USP9Y, ID4, EEF1D,
SGCE, IFI44L, SCRIB, ABCC4, CYFIP2, TPST2, SLC26A3, TUBA4A, LPAR1, BCAT1, AGAP1, KRT20, ARPC5L, CELF2, NVL, DDR2, CDV3, CORO2B, SGK1, PTP4A3, COMP, VAMP2, GPRC5A, RBM34, MVP,
BIN1, ANPEP, PLS3, E2F2, SWAP70, TTTY15, DACH1, ACKR3, LAT2, MTCL1, MSLN, P3H2, STC2, DOK5, TPBG, SLC1A1, AK1, GGT1, CYB5A, CFI, FGF9, SLC67A1, LGALS4, KRT7, MSN,
ITGBL1, SPAG16, SLC15A2, BICC1, SYNC, COL4A3, OPHN1, SCD5, AMOTL2, TAC1, CX3CR1, ELOVL2, LDOC1, IFRD2, LGALS3BP, TRIM8, ITPR3, BOP1, IL1R1, GGTLC1, MLLT3, FBP1, MYBL1, ALDH8A1, FGF1,
TCTN2, VAV3, LEPROT, LRRC15, PRODH, MME, SPINT1, PCK1, GLDC, SOX11, LST1, FJX1, ELOVL5, RCAN1, BHLHE41, PPBP, VPREB1, GAP43, EAF2, TNFRSF10B, TSPAN5, IFI27, GPX1, SAMSN1, EHD2,
CD37, PLAAT4, PRRG1, DUSP6, MMP1, TRIM22, VTCN1, DIRAS3, GAS6, DENND5A, ERAP1, CGA, NOX1, IGFBP6, CPM, GSPT2, BFAR, PDZK1, DPEP1, JUND, PPP2R3A, ISG15, ATF3, EPS8L2, CYRIB
